Organism: Homo sapiens
Source: Enrichr library HDSigDB Human 2021
Set type: gene signatures collected for Huntington's disease research
Resource: https://www.hdinhd.org/

Genes (28):
- DZIP1 (DAZ interacting zinc finger protein 1)
- GRM5 (glutamate metabotropic receptor 5)
- PLK2 (polo like kinase 2)
- NUDT4 (nudix hydrolase 4)
- ANKLE2 (ankyrin repeat and LEM domain containing 2)
- RIPOR2 (RHO family interacting cell polarization regulator 2)
- ADAMTS3 (ADAM metallopeptidase with thrombospondin type 1 motif 3)
- FNBP1L (formin binding protein 1 like)
- ADGRL3 (adhesion G protein-coupled receptor L3)
- PKIA (cAMP-dependent protein kinase inhibitor alpha)
- GNPTAB (N-acetylglucosamine-1-phosphate transferase subunits alpha and beta)
- NEK2 (NIMA related kinase 2)
- GRM7 (glutamate metabotropic receptor 7)
- SEPTIN11 (septin 11)
- GRM1 (glutamate metabotropic receptor 1)
- GULP1 (GULP PTB domain containing engulfment adaptor 1)
- AK2 (adenylate kinase 2)
- PLPPR4 (phospholipid phosphatase related 4)
- WSB2 (WD repeat and SOCS box containing 2)
- KIAA0319 (KIAA0319)
- EPHA3 (EPH receptor A3)
- ADGRB3 (adhesion G protein-coupled receptor B3)
- NPY1R (neuropeptide Y receptor Y1)
- ATP2B1 (ATPase plasma membrane Ca2+ transporting 1)
- TWIST1 (twist family bHLH transcription factor 1)
- SLC26A4 (solute carrier family 26 member 4)
- NPAS2 (neuronal PAS domain protein 2)
- AVL9 (AVL9 cell migration associated)

Gene set: Coexpressed Gene Module M8A From Cerebral Cortex PMID18849986
Study: PMID:18849986
